Gene list: CPC020 PC3 6H-trichostatin a-10.0
Species: Homo sapiens
Database: Enrichr library LINCS L1000 Chem Pert
Set type: genes differentially expressed after treatment with a drug or compound
Resource: https://clue.io/

Up-regulated or higher (264):
GNB5 VCAM1 CEP68 HIGD1B TAF9B CLU STUM C2CD2L SNHG20 FBXL12 RETREG2 PLS1 BABAM2 POU5F1P4 CCNA1 CACNA1D CD33 NBR1 CST8 GNAI3 MEIS3P1 CDKN1C DRD1 DR1 EIF4EBP2
IFI44L OGFRL1 NEUROG3 CHIT1 CCNA2 DTX2 TEDC2 CCDC59 ACADL AP2B1 REX1BD CD4 ISOC1 ADH5 ECEL1 MCOLN1 FGF8 GAL BEST2 GTF2H3 H2AZ2 ADD3 CHRDL1 AGRN ALG8
STK10 GYPA CCR3 BIN3 ZNF91 CLSPN MAP3K4 C1QA BFSP2 IGHM ACKR4 LAP3 AQP1 GRWD1 ODR4 CCR9 RARB PRAMEF11 CCND1 PAGR1 ETAA1 KCNJ1 ARL4C HERC6 AHCYL2
ANXA2 DSG2 CORO1A COCH ZNF586 PTPRF PATJ AMZ2 HK2 CEP72 COL1A1 GABRA6 CA5BP1 CD8B BMP15 PBX1 FNDC4 CPNE3 HSPH1 TALDO1 GADD45A CYP2R1 PPP2R5D ESRRA TCP11L1
MELK ABCC6 TMEM97 ELK1 GOLGA2 NCR3 NRG1 APBB2 ABRAXAS2 NABP2 IKBKB ANKRA2 ALOX15 HTR5A CAPN9 KAZN CRISP1 GTF2E2 PRCP TANC2 FBXO24 PGM1 AP1S2 DOCK2 DAPK1
FN1 HIC2 AKR1C3 C3orf36 CHKB CREG1 ARHGAP28 CACNA1F PSEN1 FUT1 GHR IL27RA AP1G2 CCDC144A H4C4 ALAS1 LAMA3 FMO2 CAPRIN1 HES1 CASQ2 NPHS1 NOTCH1 CCKBR ABCC8
CCHCR1 HADHB CIB2 DNMT3L DST ABR DHX38 MTMR7 ANGPTL2 CHMP4A NEU2 MAP2K2 C1QB A4GALT GOLGA1 H2AX COPS8 GRK6 EFCAB11 EPS8L1 GYG2 FOXC2 NR0B1 DENND5B FYN
IL22RA1 CAPZB CD58 KCNJ13 CA12 PTGES ANGEL2 NPTN DGKE CAPN10 LHFPL6 CCR1 DMTN ATP6V1F COL18A1 UBE2C SLC5A6 RELB NPY NPTX1 EPOR COPZ2 FOSL2 DNAH3 AP1S1
MIA2 C9ORF38 ATP6V1D DAP AKR1C2 EDEM3 PPIG CTNNA1 CLCN7 EDA CDS2 ARID1A CD80 NPHS2 BCL6 PTK2B IMP4 ALDH7A1 TAF7L ATF5 CA4 CMPK1 PROS1 DUSP22 AGPAT4
GRM1 HFE VWA7 ZNF451 CDK13 EXOG ARL4D CDK10 ENSA LAMP2 KIF18B LRPAP1 C11orf71 CD93 SPIDR NRG2 ATXN2L BAX PTPRO NABP1 ISYNA1 CRH ZNF813 COQ8A DHRS12
TRAPPC3 GPER1 CDKN2A AKAP8L CCND2 TCF20 DDX52 CALCRL MPIG6B APOE NAXD PMEPA1 EPAS1 ATP6V1G1

Down-regulated or lower (127):
AASDHPPT, ABHD17A, ACTL6B, ACTR2, ACTR5, ACVR1, ADSL, ALMS1, ALX3, AP1M2, APC2, APOBEC3G, ARHGAP25, ARHGAP33, ARHGAP44, ARL2BP, ASGR1, ASXL2, ATP6V0C, B3GALT1, BAHCC1, BBIP1, BBS4, BECN1, BHLHE40,
BMP4, BMP5, BMP7, BPHL, C1orf56, C2CD2, CACNA1G, CADM4, CAMSAP2, CASP3, CBX3, CCHCR1, CCL22, CCNB2, CCNT2, CD207, CDK5RAP3, CDKN1C, CENPS, CHD3, COL6A1, CROCC, CSPG5, CUL9, CYLD,
CYP2A7P1, DBP, DDX23, DDX3X, DKK3, DMAC2L, DMP1, DNAJC4, DNASE1L1, DOP1A, DSP, ELAVL1, ELF5, ELK4, EPHA2, EPS8L3, EXO5, EXOSC10, EXOSC2, EXOSC4, EYA2, FBXO28, FGA, FGFR2, FHL2,
FOXG1, FZD1, GABRP, GABRR2, GINS1, GNPDA1, GPR161, GTPBP4, H2AC8, H3C8, HEG1, HFE, HLA-DMA, HMG20B, HRC, HRH3, HROB, HS3ST3A1, IFNA2, IL4R, JMJD6, LINC01565, LYRM1, MAPKAPK2, METRN,
MPP3, MVB12B, NALF2, NIPSNAP1, NIPSNAP2, NRAS, NTRK2, NUDT21, NUP133, NUS1P3, OXCT1, PCM1, PRDX6, PREPL, PRR15L, PSG6, RECK, RFX5, RPN1, RUVBL1, S100A13, SH3BP5, SLF2, TEX264, TMCO1,
TSPAN4, ZNF232
